# Macrophage-Specific Trap Mactrap Definition GSE136265 1

Organism: Mus musculus
Source: Enrichr library RNAseq Automatic GEO Signatures Mouse
Set type: genes differentially expressed between conditions of a GEO RNA-seq study

Up-regulated or higher (250):
Cox6c, Antkmt, Rwdd1, Ndufa1, Rab5c, Dctn2, Psmd3, Mff, Atp5f1d, Cox5b, Snf8, Zfp644, Ddt, Zfpl1, Atp5mf, Tmem259, Acaa1b, Sra1, Gm8741, Ift57, Acin1, Usp50, Acaa1a, Cox8a, Uqcc2,
Acot13, BC029722, Gamt, Pdap1, Dhcr24, Elob, Lad1, Timm8b, Rpl7a, Ndufs4, Tatdn2, 2210016L21Rik, Dynlrb1, Mif, Ube2s, Pex39, Plaat3, Grcc10, Atn1, Rpl28-ps1, mt-Nd4l, Tmem63b, Gm10076, Trappc5, Gatd3a,
Dnph1, Mrps34, Chchd2, Syne4, Adnp, Zfp146, STRA13, Ndufa13, Nhp2, Uba52rt, Gm9385, Endog, Rad23b, Spag7, Glrx5, Tcf20, Pdcd5-ps, Irak1bp1, Msrb1, Hcfc1r1, Cep83, Ybx1, Mt1, Hebp1, Cox5a,
Zfand3, Gm12918, GM11518, St3gal3, Spint2, Gm13841, Micos10, Nudt9, Akr7a5, H4c8, Lrrc51, Rtl8b, Ttc36, Ss18l2, Gm14494, Uba52, Nme2, Dda1, Tle5, Czib, Ndufb6, Cisd3, Eny2, Mapre3, Atp5mg,
Cox7b, Ubald2, Atp5if1, Ube2m, Zfp593os, Rpl31-ps8, Gm10288, Rps12l1, Ndufa6, Tstd1, Aqp1, Rps7-ps3, Rps12-ps3, Bola1, Erich4, Pgp, Dusp28, Capns1, 2300009A05Rik, Gm14633, Npm3, Slc25a23, Rilp, Eif4ebp2, Coq4,
Rpl26, Sppl2b, U2af1, Dcxr, Ndufs5, Znrd2, Rps18-ps5, Atp5pd, Nat8f3, Kctd17, Zfp358, Tmem213, Cox6a1, Csrp2, Armh4, 2310061I04Rik, Cox7c, H2aj, Spr, Smim22, Coq7, Gm10275, Vapb, Malsu1, 2510002D24Rik,
Cstb, Gm7536, Gkap1, Gm9794, Fam162a, Fam193b, Uqcrh, Pam16l, Cck, Mphosph9, H2bc4, 1700088E04Rik, Gm13772, Chchd10, Tmem52, Rps17, Tpd52l1, Mdk, Rnasek, Calml4, Rab11b-ps2, Mrps28, Fmc1, Tpt1, Ybx2,
Nol7, Hsd17b8, Gm12191, Gde1, Fam216a, Gm4332, Ndufb4c, Fhit, Wwtr1, Ccnd3, Tbcb, Zfp526, S100g, Uqcr11, Gm10157, Rab5if, Gm6055, Rps23-ps1, Suds3, Gm9903, Higd2a, Iscu, Mtrnr2l7, Ptms, Mcrip2,
Cox7a2, Bola3, Map1lc3a, Sh3glb2, Ccnk, Bnc2, Zdhhc9, Atp6v1f, Uqcrfs1, Pdcd5, Ndufs6, Edf1, Trir, Ndufb7, Gm8210, Ciao2b, Pop5, Bnip1, Egfl7, Mrpl54, Bag1, H13, Gemin7, Ccdc124, Rps20,
Slc22a12, Ndufb3, Romo1, Nedd8, Gpx4, Ccdc97, Fxyd2, Wfdc2, Hlf, Rpl32, Eif3g, Gpatch11, Smco4, Ap2b1, G0s2, Gm10108, Slc8a1, H2ac19, R3hdm2, Tmem134, Vegfb, Slc39a13, Srrm2, Pxmp2, Macrod1

Down-regulated or lower (250):
Rac2, Mcm7, Cd74, Sla, Atg2b, H2-Aa, Cramp1, Fcer1g, Gm42718, Sytl2, Cad, Tifab, Nfkbia, Bcl2a1b, H2-DMb2, Eif3d, Aif1, Cep350, Pcx, Evpl, Rpgrip1, Cgn, Actn4, Pira2, Gsn,
Myof, Apobec3, Glipr1, Rab7b, Ms4a6c, Ctsc, Cd300c2, Rassf4, Aass, Cep295, Fermt3, Bin2, Myo5a, Cd14, Pwp1, Myh14, Sting1, Herc2, Ptafr, Wdr6, Slamf9, Hip1r, C1qa, Vav1, Pik3c2a,
Pigr, Aplp2, Myo6, Elp1, Syne2, Plec, Lmod1, Sf3b3, Myo7a, Lmo7, Slamf7, Ly86, Ms4a6b, Tor3a, Hck, Copb2, Mical3, Pou2f2, Fbxo34, Ddb1, Pls1, Cgnl1, Sdha, Ctss, Flnb,
Tpm3-rs7, Gas7, P2ry6, Utrn, Ndufs1, Plcg2, Themis2, Copa, Lair1, Mcm3ap, Ube2l6, Hcls1, Supt6, Phf11b, Map3k1, Ifi204, Eftud2, Epsti1, Ppp1r9a, Limch1, Fcgr3, Gm37515, Oplah, Myo1g, Myo1f,
Snrnp200, Mylk, Gas2, Pik3r5, Nup98, Nup205, Msn, Hectd1, Pla2g7, Itgam, Slc11a1, Myh11, Gm7224, Usp37, Capn12, Igsf6, Pls3, Adgre1, Hip1, Igha, Lrch3, Fgl2, Birc6, Itpr2, Ccl12,
Tyrobp, Cd33, Ms4a7, Myh9, Tollip, Cd68, Ubr3, Unc93b1, AI607873, Itgb2, Neurl3, Myo1e, Myo1c, Axl, Myo1d, Lilrb4a, F13a1, Shroom2, H2-Eb1, Cttn, Pfas, Il1b, 2900026A02Rik, Atg7, Myo15b, Runx1,
Gpr65, Myo1b, Fbxo46, Myo10, Ighm, Pltp, Suox, Lgals3bp, Flii, Mical1, Tbk1, Svil, Zc3hc1, Dnase1l3, Lima1, Dctn4, Trappc9, Myo5b, Trf, Kdm5b, Rapgef3, Prpf8, Tes, Macf1, C5ar1,
Trio, Sptbn1, Dnmt1, Cd83, Cd52, Dync2h1, Hdac6, C1qc, Coro1a, Wdr72, Slfn2, Smu1, Kalrn, Stambp, H2-Ab1, Fli1, Laptm5, Fgd2, Lyn, Tifa, Sec23ip, H2-Ea, Cybb, Lmtk2, Spg11,
Tmod3, Mycbp2, Mpeg1, Flna, Sptan1, Vil1, Mprip, Ambra1, H2-DMa, Sec23b, Gm42785, Actn1, Dennd2b, Gas2l3, Nckap1l, Ctr9, Myh10, Dbn1, Myo7b, Acaca, C1ra, Ncf1, Lyz2, Ssh2, Nr6a1,
Misp, Myo5c, Virma, Alox15, Pld4, Elp2, Iqgap2, Cyth4, Plekhg3, Sptbn2, Scin, C1qb, Klra2, H2-DMb1, Smc1a, Ift172, Myo18a, Rassf2, Lilra5, Fcgr4, Tmod1, Cd53, Iqgap1, Lcp1

Study: GSE136265
